Gene set: Hgc-27 Infection Sendai Virus GSE107096 1
Species: Homo sapiens
Database: Enrichr library RNAseq Automatic GEO Signatures Human
Study: GSE107096
Set type: genes differentially expressed between conditions of a GEO RNA-seq study

Up-regulated or higher (250):
AC009950.1, AC012314.1, AC012314.2, AC012314.3, AC012314.4, AC012314.5, AC012314.6, ALKBH7, ANAPC11, ANP32B, ANTKMT, APOE, ARL3, ARL6IP4, ARPC1B, ASPSCR1, ATP5F1C, ATP5F1D, ATP5PB, ATP5PD, ATP5PO, ATRAID, AUP1, AURKAIP1, AURKB,
BABAM1, BANF1, BCAP31, BIRC5, BRK1, BRMS1, BUD31, C1orf122, CCDC124, CCDC85B, CD63, CH507-9B2.9, CHMP2A, CIB1, CISD3, CKS1B, CLTA, COL9A3, COMTD1, COPS6, CORO7-PAM16, COX4I1, COX5A, COX5B, CRIP2,
CTAG1A, CTAG1B, CTAG2, CTNNBL1, CUEDC2, CUTA, CYBA, DAD1, DBP, DCXR, DDIT3, DGCR6L, DHRS7, DNPH1, DYNC2I2, ECSIT, EEF1B2, EIF1, EIF2S2, EIF3G, EIF3K, EIF4EBP1, EMD, ERP29, ETFB,
FAM156B, FBL, FLYWCH2, FTH1, FTL, GABARAP, GADD45GIP1, GALK1, GNG5, GPX1, GPX4, GSTP1, GTF3A, GTF3C6, H1-10, H2AC25, H2AX, H2AZ1, HCFC1R1, HES7, HIGD2A, HMGB2, HOMER3, HSPB1, ID1,
ID3, IFI27L1, IFT43, IMPA2, JPT1, JTB, KIF22, KREMEN2, LRRC75A, LY6E, MATK, MICOS10-NBL1, MIEN1, MIF, MPG, MPST, MRPL12, MRPL18, MRPL28, MRPL34, MRPL4, MRPL41, MRPL51, MRPL58, MRPS34,
MT-ND6, MTRNR2L1, MVB12A, MYDGF, MZT2A, MZT2B, NAA10, NAXE, NCAPH2, NDUFB11, NDUFB9, NDUFS8, NDUFV1, NELFE, NHERF2, NHP2, NOP53, NOSIP, NPDC1, NPM3, NR2C2AP, NT5C, NTHL1, NTMT1, NUDC,
NUPR1, NXT1, OAZ1, PARK7, PAXX, PGLS, PGP, PHPT1, PIN1, PINX1, PKN1, PLEKHJ1, PMF1, PMVK, PPDPF, PPIA, PPIB, PPP1CA, PPP1R7, PPT2-EGFL8, PRDX1, PRDX5, PSMA5, PSMA6, PSMB3,
PSMB4, PSMB6, PSMG3, RAB13, RAB34, RBM42, REX1BD, RFXANK, RHOC, RNASEH2A, RNASEH2C, RP11-326A19.5, RPL11, RPL13, RPL13A, RPL14, RPL18, RPL18A, RPL19, RPL21, RPL23A, RPL24, RPL27A, RPL35, RPL6,
RPL9P8, RPLP1, RPLP2, RPS10, RPS12, RPS13, RPS15, RPS19, RPS19BP1, RPS20, RPS27A, RPS3, RPS3A, RPS7, RPS8, RPS9, RPSA, RTRAF, S100A10, S100A11, SAC3D1, SAT2, SCAND1, SCNM1, SF3B5,
SIGIRR, SNRPB, SNRPC, SRA1, SRP14, SSNA1, STRA13, TAFAZZIN, TALDO1, TEDC1, TMED9, TMEM147, TMEM205, TMEM219, TMUB1, TP53I13, TPM2, TRIP6, TRIR, TSLIG3C, TSR3, UBE2S, UBXN1, VKORC1, ZNHIT1

Down-regulated or lower (249):
SEL1L AC011330.5 AHR AKAP9 NF1 AKAP13 DIP2B HIPK1 SEMA5A RP11-449H3.3 PPARGC1B TASOR2 ATP11A ATP11C TET3 RASEF FAT1 UTRN DST ARHGAP5 SLC7A11 WDFY3 TNRC6C HIPK3 SPEN
FRYL FSIP2 FAR2P4 LRP1 TTBK2 RAPGEF6 LIFR B3GALNT2 SLC7A2 TENM1 SETBP1 UBR4 CAMSAP2 RFX7 ZNF81 PTPN14 NCR3LG1 ATG2B MAP1B ABCA1 HERC1 ZBTB37 DDI2 FBXL18 TRIO
MGA ERV3-1 VPS13A PKD1P1 FNDC3A ZKSCAN1 PCLO ROBO1 MED13 CHD9 CDK12 ANKRD17 EEA1 MDN1 PFN1P2 UHMK1 DDHD1 ASXL2 HECTD1 MRTFB LRRC37A4P RP11-12A20.6 KIF21A NOP9 AFF2
BMS1P1 AHNAK2 TTN RALGAPA1 ASH1L PRKDC MMP16 ARFGEF2 WWC2 FRAS1 NR2C2 OBSCN TENM3 KMT2C HDAC9 PCDHA14 DMXL2 PCNX1 HMCN1 DICER1 MFAP3 TRIM33 OSBPL8 PTCH1 EDEM3
ZDBF2 ZBTB21 UBN2 MIB1 MTR SLC71A3P AKAP11 PCDH9 SYNE2 BRWD3 MED1 SEMA3D FBN2 PANK3 EP400 AC027682.1 BDP1 USF3 IREB2 NSD1 LRP6 PHIP BPTF DSG2 HELZ
KMT2D BLTP1 RICTOR KIF1B MYO9A AFF1 ANKRD50 LAMA2 ATM NIN PTAR1 TEAD1 NIPBL EPHA3 MED13L RP11-641D5.1 NCOA2 HSPG2 PTPRG CEP350 ZNF714 BTAF1 RNF213 TENM2 SRCAP
RP11-1212A22.1 HERC2 NOTCH2 ZNF37BP QSER1 ZNF462 NCOA3 CBL ARID2 DENND4C KLF12 ZBTB41 SMG1 SLC4A7 ATP2B4 TRPS1 RNF169 FREM2 HIPK2 CHML SETX KIF14 IGF2R ZFHX4 TAOK1
AMOT AFF4 TRPM7 BOD1L1 KLHL11 COL12A1 TEX15 PCDH18 RP11-383G6.4 ARHGAP42 EP300 TET2 FAT4 RC3H2 VPS13C BAGE2 THSD7A ZBED6 ITPR2 ZEB1 ZNF518A PIK3C2A KAT6A PRRC2C SZT2
NFAT5 PHC3 MYSM1 GABRB2 PTPN13 SON CEP170 BLTP3A PTPRD CRYBG3 WNK1 KMT2A AHNAK ADGRV1 RP11-958N24.1 CREBBP AC090094.1 MACF1 TANC2 GPATCH2L PIKFYVE SMAD5 ATRX ARHGEF12 ZFHX3
MBNL1 RALGAPB ZNF106 PALM2AKAP2 RASAL2 N4BP2 DMXL1 TRRAP AC084219.2 RYR2 IL6ST NBPF19 HECTD4 XIAP HUWE1 ITGAV PI15 BIRC6 AC092835.2 NKD1 ADCY7 PEAK1 NHLRC2 MYCBP2
